Organism: Mus musculus
Source: Enrichr library HDSigDB Mouse 2021
Set type: gene signatures collected for Huntington's disease research
Resource: https://www.hdinhd.org/

Genes (1325):
Slc4a10 Maml2 Zmynd11 Adgrg1 Nup205 Ubqln2 Bend3 Exoc7 Csf2ra Rpl10a Lrrn4 Pcdhga9 Nlgn3 Hmgn3 Rac3 Trim21 Poc1a Igsf9 Sin3a Gtf3c4 Casd1 Sppl3 Tox Bclaf1 Zkscan3
Ifih1 Mast1 Gse1 Trmt1 Mcm7 Slc2a4 Wdr46 Mtmr3 Fam110c Traip Onecut2 Irs1 Cpeb4 Wls Mettl22 Neo1 Usp4 Mta1 Wdr43 Cdh6 Sf1 Dzip3 Sprn Tada3 Tmed1
Radil Socs6 Cog7 Hars2 Zfp37 Nr2c2 Zc3hc1 Jmjd1c Pcdhga11 Hirip3 Stat5b Nop58 Rbm11 Ccdc71 Slc39a1 Ptk2 Pam16 Dpysl4 Ptprj Usp18 Fnbp4 Orc3 Parp12 Trim7 Hgf
Dcaf5 Ppp6r2 Snx4 Acsf2 Ip6k1 Dgkd Tox3 Pnck Tpr Enkd1 Klhl35 Fem1a Usf1 Slc7a4 Pelp1 Sin3b Ccdc82 Rab11fip2 Mboat7 Gosr1 Dph7 Cadm1 Jarid2 Nt5e Hdac10
Cchcr1 Chd2 Ehhadh Cryl1 Gk5 Zmym3 Kctd14 Nbdy Prepl Frat1 Espn Las1l Caly Pdgfc Tmed8 Nop56 Plekha7 Lemd3 Aass Mgst1 Spg7 Ppp6r3 Rack1 Tbc1d2b Aff4
Dclk3 Zswim1 Uba1 Tk2 Spg11 Nrip1 Stxbp5 Etfbkmt Pcdhga10 Igsf10 Nemp2 Fam171b Sgcb Kri1 Stag1 Rimklb Zc3h6 Crb1 Glis3 Rapgefl1 Tut4 Pcif1 Sun1 Ptprh Srsf11
Peg3 Armcx5 Eif4enif1 Dop1a Polr1c Wdr33 Cntn6 Wdr26 Ddx5 Dnajc13 Crebbp Crtc2 Zc3h18 Slc75a1 Mcm5 Zfp28 Polm Urb1 Nynrin Ube2i Proz Raver1 Dicer1 Grk3 Rapgef2
Dock3 Zcchc14 Trappc9 Nagk Ech1 Ppm1g Xpc Ppp1r12b Cand2 Mrpl58 Ehmt2 Cacna1b Glyr1 Evpl Mier3 Edc4 Pcdhb3 Rsf1 Rab9b Mccc1 Toe1 Sertad2 Elk1 Nfyb Flot1
Sfmbt2 Bcar3 Hnrnph2 Cbx8 Pde4dip Fmo1 Chkb Ccnt1 Tnnt2 Rapgef1 Cmpk2 Cpne1 Rbbp6 Cacna1d Ky Zmym2 Ints2 Apeh Igsf3 Csrnp2 Gbp11 Ksr2 Dscaml1 Ddx6 Camsap2
Plscr4 Ubp1 Ewsr1 Rfc3 Kbtbd4 Lrfn4 Zmym5 Ankrd16 Col9a2 Tfap4 Ing5 Cobl B4galt3 Racgap1 Ubr1 Jade2 Asf1b Fbxo6 Pdpn Ctdspl Rai1 Gaa Galk2 Trmt13 Fat4
Mblac2 Aldh4a1 Prmt1 Fam135a Gbp2b Fbxl20 Sart3 Zbtb49 Snhg8 Kcnt2 Thap3 Ankrd12 Plppr4 Keap1 Arv1 Itk Cbarp Fbrsl1 Parvb Sfrp2 Hmg20a Atxn7l2 Suv39h1 Mgrn1 Med13l
Ptpro Etv3 Gpn3 Rcn1 Pou3f4 Tmco4 Zscan18 Tecpr1 Slitrk5 Trrap Spag9 Qtgal Xrn2 Syt16 Pcsk7 Fbxo25 Cdc23 Cgn Isoc1 Atrx Ubxn11 Gpr21 Ifit3 Ldb1 Ivd
Zscan21 Tbc1d22b Rnf25 Frrs1l Fbxo10 Rlf Cc2d1a Stim1 Aldh2 Crybb3 Tmem43 Nisch Sugp1 Nfrkb Zbtb48 Foxj3 Slc30a4 Zfp57 Sap30bp Armcx4 Arid1b Cdh2 Kansl1 Atp9a Zfp1
Shq1 Sox3 Fhl1 Psmb10 Dchs1 Zkscan2 Angel2 Dmap1 Ankrd44 Hmgcs2 Sox11 Lysmd3 Ctc1 Cdk12 Nckap5 Coro7 Med24 Neurl4 Slx1b Phf3 Plcxd1 Pipox Pcdh15 Qrich1 Brat1
Epc1 Virma Lrch2 Xrcc1 Plppr1 Wbp11 Grid1 Lrch3 Os9 Tmem91 Fzd7 Pcdhgb6 Podxl2 Gigyf1 Grin2b Morc4 Ccno Ttc28 Ankrd45 Kdm4b Slit1 Marcksl1 Epm2a Adamts18 Magel2
Nell2 Shprh Bptf Fkbp1a Clk4 Adamts19 Rad51ap1 Mms19 Krabd3 Stxbp2 Gtf3c1 Cbr1 Slc52a2 Nlgn1 Gabrr2 Pcgf2 Endov Robo2 Wdr17 Papln Srsf5 Sdf4 Akap13 Xaf1 Usp22
Axin2 Abhd16a Ccdc141 Pafah1b3 Rsad1 Akap8 Prpf4 Luc7l3 Meaf6 B9d2 Slc16a11 Myt1 Pum2 Irf9 Cnot6l Leng8 Ndst2 Arhgap18 Egf Pou4f2 Fam53a Pcdhga6 Abcc1 Cyp4x1 Rundc3b
Ezh1 Thra Senp7 Cstf2 Ddx23 Cdk10 Ikzf2 Rsrc1 Spata13 Zc3h12c Onecut1 Srsf12 Slc13a5 Rnf31 Plppr3 Kdm2b Cirbp Ercc3 Exosc10 Gsto1 Rexo1 Pdk1 Pitpnm1 Kptn Asl
Fam117b Hook2 Mysm1 Ilf3 Igf2bp3 Kmt2b Fpgs Cntn3 Tor2a Zbtb38 Crmp1 Tmsb10 Fbxo17 Tap1 Ep400 Mphosph6 Kif7 Ltbp3 Erf Rbm43 Scn2a Sbf2 Bcl11b Pygl Dhx30
Nol4 Pcdh11x Mpp2 Trim25 Hnrnpd Dact2 Mbd5 Epb41l4b Hjurp Terf2ip Ncoa1 Lin28b Megf8 Agpat2 Sfxn1 Flot2 Arhgef7 Tmem8b Mios Ormdl3 Anks1b Aloxe3 Nt5dc1 Eif4g3 Maml3
Nelfb Rin2 Pias3 Atxn1l Naaladl2 Plch2 Cd200 Rbm38 Pkd1 Map3k7 Zer1 Timm44 Pfas Casp7 Notch1 Alg10 Cpt1c Sf3b2 Dido1 Dcaf10 Nucks1 Nav3 Ehmt1 Usb1 Nprl3
Hs2st1 Taok3 Capn5 Tapbpl Grk6 Fxyd6 Ankrd39 Ddx60 Agbl5 Foxp4 Ccl28 Rab32 Usp11 Plppr5 Brd8 Pml Pxdn Pdlim5 Thbs2 Ackr3 Spop Rnh1 Usp42 Hnrnpl Dbr1
Dnajc25 Asb7 Alk Lpcat1 Smcr8 Cachd1 Ipcef1 Tspoap1 Pms2 Cpsf1 Nalcn Rccd1 Trip13 Mical1 Eef1a1 Patz1 Mtmr1 Ikzf5 Elmo3 Zfp92 Ddx47 Apmap Cryz Klhl36 Rgsl1
Ncoa2 Vps11 Pde7b Tmem87b Psme2 Cdo1 Fam149a Csad Snrnp200 Zfand4 Nudt13 Brd2 Glg1 Rbm15b Efna5 Vps37b Hfe Tenm2 Srsf2 Setd5 Flna Shisa2 Lta4h Tcerg1 Rnft2
Cul4a Atad5 Palld Prpf40a Cdc26 Mbip Trafd1 Tmem130 Xylt2 Tbc1d20 Gspt2 Ranbp3 Krt1 Klhdc1 Meg3 Nfe2l3 Cdon Brd1 Mtfmt Ppp1r10 Dlgap2 Setbp1 Prpf6 Cc2d2a Rprd2
Csnk1g1 Eda2r Cks1b Ddhd2 Riok1 Dcp1a Rest Nfxl1 Macrod1 Prrt4 Ppp2r3a Slc39a6 Trim32 Med12 Simc1 Pde4b Adamts16 Gpr85 Ckap4 Hook1 Safb Ddx24 Pold2 L3mbtl2 Nup210
Stk3 Shmt1 Mrps9 Armcx6 Chd3 Pias1 Nrxn2 Acadm Tipin Metap1d Sf3b3 Rrp15 Rsrp1 Nup188 Ist1 Hcfc1 Nav2 Cnot10 Cbx4 Rev3l Wdr13 Cmtr1 Mepce Gpr156 Cbx7
Spc24 Ptch2 Tmem131 Actr5 Ric8a Rev1 Nol11 Maged1 Fam120c Armc8 Rbm3 Btg3 Pcdh10 Ro60 Izumo4 Ppp1r15a Drc1 Nexmif Rnf144a Pik3r2 Golga2 Colgalt1 Csrnp3 Mynn Tifa
Parp14 Trerf1 Rnf38 Man2c1 Tob2 Prpf38a Wdr1 Snd1 Xpa Pnn Mx2 Usp36 Pcdha5 Slc30a1 Cwf19l2 Armcx1 Son Arid4b Kmt2d Snx22 Ppl Slc36a2 Ddx42 Rgp1 Bex6
Gbp7 Thsd7a Prob1 Gemin5 Ddb1 Nhs Zkscan5 Oxsm Nom1 Spata7 Tspan6 Eef2k Aste1 Abhd14b Zfpm2 Neil2 Dhdh Pld6 Ufd1 Trim33 Sema3d Setd6 Usp47 Bbx Prdm11
Chp2 Lad1 Ankdd1a Marveld1 Prr12 Prpf8 Csnk1e Rassf1 Ddx55 Zscan2 Abcb4 Dhx33 Ergic3 Asxl1 Mideas Mgat1 Arl10 Tnrc6c Adam11 Mcm9 Tubgcp2 Numbl Magee1 Tgs1 Tgfbr3l
Rnf2 Fsbp Chrnb2 Psme1 Il1rapl1 Dcaf7 Eif2ak2 Susd1 Obi1 Fbxo21 Rasal2 Glra3 Anapc7 Gprasp1 Cep85 Nrip2 Prkdc Cherp Itm2c Nrde2 Lrba Srcap Mrpl23 Ccdc50 Kdm2a
Tnni1 Gtf2ird2 Rnf213 Adgrl3 Nol6 Nox4 Rnf150 Cd46 Ikzf4 Map1s Kdm4a Ocrl Actr8 Qpct Rasgrf1 Il3ra Hfm1 Slc22a17 Smad3 Idh2 B4galnt4 Ccdc142 Phf2 Insr Taf5l
Armh3 Acot1 Etfdh Pomgnt2 Mettl6 Pabpn1 Cntnap1 Isg15 Fancm Lrfn5 Ptprn Celsr3 Lats1 Aldob Rrm2b Ptpn20 Flywch2 Cactin Acy3 Washc1 Abca1 Lhx2 Ska2 Spred3 Spaca6
Med23 Zfas1 Tmem201 Bst2 Reln Zkscan1 Gfpt1 Taf1c Bcl2l11 Scg5 Rfx5 St8sia3 Irf7 Trmt2a Setd1a Brd3 Barhl1 Rnpep Nfx1 Homez Shisa3 Zfr Cracr2a Sox8 Urgcp
Meiosin E2f3 Fbn1 Nfkbil1 Spag6l Cwc22rt1 Ablim3 Rtbdn Pum1 Mri1 Samhd1 Pogz Ash1l Tet3 Lyrm9 Mybl1 Ppox Asxl3 Ly6h Pcgf1 Cutc Chdh Rlim Sugp2 Tceal3
Trip12 Ncor1 Csmd3 Dgke Proser1 Igf1r Myl6b Cstf2t Stat1 Bahcc1 Acsf3 Zfx Gabrg1 Marchf7 Arglu1 Sf3b1 Rbm33 Nol3 Slc23a2 Stat5a Hps1 Pip5k1a Galnt10 Eny2 Samd14
Mettl26 Poldip3 Chm Gprasp2 Dennd6b Gucy2f Cnot3 Parp9 Cpsf4 Polr2a Dot1l Shd Pcdhb19 Hic2 Cul7 Sesn2 Foxr2 Pcdhgb7 Wdr83 Kmt5b Amer3 Mecp2 Rbm27 Lgals3bp Top2b
Man1b1 Mycl Bckdha Rtf1 Ccdc112 Ptk7 Zfp957 Arrdc1 Slc50a1 Vps16 Mcm3ap Rnasel Mid2 Bach2 Pnma3 Zfp90 Ulk3 Xab2 Lpin3 Dtd2 Mef2a Exosc2 Adgrb3 Med26 Gba2
Ip6k2 Uggt2 Fcho1 Eif4b Hnrnpdl Dennd1a Nob1 Lmtk3 Arfgap1 Cdc42bpb Nav1 Eif2ak4 Btf3l4 Hivep1 Slc1a6 Hmgxb4 Atf7ip Ranbp17 Ube2h Zfp64 Gprin1 Tctn1 Wdr6 Slc7a6os Slc29a2
Inafm2 Ddx46 Zdhhc16 Zbtb43 Strip1 Zbtb22 Tesk1 Golgb1 Cacna1h Pou6f1 Pex26 Rdm1 Star Trim28 Tet2 Pla2g5 Slc9a5 Unk Rnf114 Mtdh Akap1 Gpd1l Spr Chpf2 Tro
Vmac Dmxl1 Trim56 Zzef1 Ambra1 Ep300 Zan Trdmt1 Tlcd5 Firre Slc39a8 Anp32e Prrc2c Foxred2 Erap1 Ifit2 Trub1 Helb Hp1bp3 Arsb Tnik Strn3 Pcnx3 Sema4g Pxn
Sh2b2 Ubb Mbtps1 Champ1 Mif4gd Tmc3 Mroh7 Mmab Ints6l Zbtb8b Morf4l2 Lrrc4 Cnot6 Ppp1r9a Pcdhga4 Tarbp2 N4bp2 Astn1 Tceal1 Bmi1 Rtp4 Nup88 Dgat1 Thoc2l Rnf169
Szt2 Pex14 Guf1 Dll3 Sirt1 Cdk9 Eloa Smoc1 Lgals8 Gdi1 Nsun7 Kazald1 Prrc1 Stimate Mov10 Robo1 Fubp3 Pcdhga8 Nme4 Snrpn Zfhx3 Nrbp1 Smarca1 Chd8 Brca1
Ano5 Cox6b2 Setx Plvap Sh3rf1 Wiz Pcdh17 Hdac1 Tgif2 Wdr11 Bex1 Ppan Tmem39b Pcdhgb1 Rasl12 Brinp3 Zswim8 Mindy4 Gpr135 Tmem191 Map3k1 Zcchc12 Brca2 Ppme1 Fam169a
Grin1 Antxr2 Ccnd2 Katnb1 Tap2 Usp24 Fus Irx5 Gtf2a1 Flcn Zdhhc4 Sord Ephb6 Ubr3 Gpr179 Sv2a Appbp2 Lman1 Aebp2 Capn10 Dcaf15 Pcdhb15 Rsbn1 Anapc1 Srrm2
Celf1 Evc2 Smyd3 Tfr2 Pcdhgb2 Ifit1bl1 Brpf3 Tet1 Btbd8 Diaph1 Kdm4c Hap1 Tceal5 Hilpda Fastkd1 Pdik1l Stag2 Ss18l1 Etv4 Cnot1 Vangl2 Zbtb11 Ppp1r3f Ssrp1 Lix1l
Celf2 Dedd2 Ccar2 Dis3 Tex15 Atp13a3 Barhl2 Foxred1 Scaf4 Xrn1 Dusp26 L3mbtl3 Pcnx4 Scml2 Trex1 Dnajb1 Scaper Prrc2a Col9a3 Ano7 Slc2a9 Brd9 Arhgef15 Plagl2 Ahi1
Galnt13 Mdm2 Acaa2 Uspl1 Arhgef25 Abl2 Wdr5 Stom Cep164 Slc60a1 Gpalpp1 Lrrc41 Gadl1 Ptbp1 Glce Tia1 Galk1 Pcdhga2 Arih2 Atxn1 Mau2 Mlst8 Ece2 Nudcd3 Adgrg2
Fam193a Phf8 Fbxw9 Plxnc1 Klf8 Tanc2 Herc6 Cnmd Irak1 Pcdh18 Pla2g4e Mroh2a Sumo3 Evc Ice1 Tenm3 Ago4 Usp51 Fahd2a Klhl24 Zscan25 Rab34 Pcdhb4 Tspyl2 Mr1
Txndc11 Asxl2 Zbtb12 Ric3 Khdrbs2 Smad1 Pym1 Angptl4 Bnip5 Bag4 Gpsm1 Anapc5 Fads3 Cnpy1 Caps2 Hdac6 Dbn1 Dgcr2 Qsox2 Klhl22 Upp1 Nle1 Bbs1 Selenbp1 Ubiad1
Rnf180 Klhl11 Epc2 Tbrg1 Zbtb45 Scap Fbxl6 Shfl Plxna1 Pcdhb16 Ccser1 Trim39 Phyh Strn4 Lrpap1 Ercc5 Paox Rbm26 Dgka Phf12 Wtip P3h3 Myef2l Dhx32 Ctdp1
En2 Ipo9 Minar2 Tchh Mdga2 Efhc2 Gli1 Zc3hav1 Nudt17 Kat6b Gna11 Xpo7 Maged2 P4ha3 Tnrc6a Rictor Dipk1c Slc18b1 Gmip Filip1 Kctd18 Pcdhb18 Zbed4 Ccer2 Jakmip3

Gene set: Genes Down-Regulated In Pons Of 28 Week WT Mice Vs Atxn 1 154Q/2Q Mice Both Treated With Vehicle GSE114674
Study: GSE114674
